Gene list: CRCGN015_MCF10A.TP53.M_24H:C07
Species: Homo sapiens
Database: Harmonizome dataset Carcinogenome Chemical Perturbation Carcinogenicity Signatures
Description: 15-delta-prostaglandin-j2 2.0 um perturbation at 24 h in MCF10A.TP53.M (Carcinogenome)
Set type: small molecule perturbation
Association: gene-small molecule perturbation associations by differential expression of gene following small molecule perturbation
Measurement: gene expression by L1000 assay

Increased expression (1000):
HSPA1A, HMOX1, ABHD4, PSMD2, NUCB2, WFS1, PHKG2, GPATCH2L, SQSTM1, GLRX, CHIC2, DNAJB2, PAF1, RNF25, MLLT11, DFFA, LIN37, ALOXE3, YIPF1, TIMP2, UBQLN2, STX5, PTPN1, MAP1LC3B, EMSY,
LGALS8, PGPEP1, CALCOCO1, CDKL3, GABARAPL1, ITFG1, GDAP2, ARMCX5-GPRASP2, STX4, RELB, MTCH1, FCHO1, ALAS1, TAS2R16, C6orf89, GALNS, AP1G1, ARMCX3, CYSLTR2, DUSP14, CABP5, LRP10, OSGIN1, BSDC1, HSPA1B,
IGF2R, WRNIP1, ATG4A, ZNF197, SAGE1, DNMT3A, AOC2, GAN, TERF2IP, TRIM62, ERO1B, ATF3, NABP1, SMR3A, IL33R, ZNF222, ARID5B, OR1D2, ATG2A, RSF1, ABL2, PSG2, OR1G1, WIPI1, RFX3,
TNFAIP8L2-SCNM1, TXNRD1, GPR50, MACO1, ZNF345, PCYT1A, ULK1, ZNF415, KIAA1614, UBQLN3, ADARB2, OR10H3, KLC3, KRT37, NEUROG3, ADAMTS5, STX12, CIRSR, RNF39, LOC124906748, MARCHF2, TCP11, OXSR1, HYAL4, FAABTP,
STK10, WDTC1, SPIN2A, FETUB, YPEL5, ATP6V0D1, IL36RN, P4HA2, PRAMEF10, DNAH17, ZFYVE26, DNAJB9, UNKL, MC5R, ASCL3, ADAP2, PPP2R5B, ZNF257, CAB39L, ZNF254, SLC44A1, EMC3, IL26, OTUD7B, CHRM2,
FGFR4, INSL6, ZNF548, MCOLN1, GCC1, RMC1, BCO1, NMBR, TRIM49D2, NCF2, TEX14, ZNF613, IFT54, CASS4, DNAI4, OLAH, CNTN2, CCDC30, GRIN2A, USP29, TULP2, PACC1, PDZD7, NRBF2, IFNA21,
FICD, DIAPH3, C5AR2, CRX, KRT83, MAPKBP1, EXO5, GPR137B, ARHGEF2, TMEM127, PLEKHO2, RAB21, ITGAV, AP4E1, IQSEC2, NPHP1, KRTAP2-3, TNN, SRP14, PSEN1, TNFRSF11A, IFNA2, RRH, DNASE2B, CTAGE1,
NAIP, LOC128125814, PLEKHS1, ATP6V0B, ZNF764, HECTD3, AIPL1, CCPG1, GABARAPL2, INPP5B, INHBE, HBP1, OR12D3, PLEKHF1, IRGQ, PRH1-TAS2R14, GNAT2, SLC9A3, PIK3C3, USH2A, ZNF471, H1-5, CLDN14, STXBP5L, ADAM2,
SLC49A3, MAGEA8, TMEM35A, ZNF507, TBCEL, ZNF235, GOLGB1, ZFAND3, TAS2R4, PI4KB, LOXL1, ULBP1, SLC9A5, S100G, LILRB5, KIF26B, VPS8, NSUN7, KLHL18, KDM6B, RUBCN, BMP4, GABRG3, STRN, NPBWR2,
MSX2, KCTD5, WNT11, KRT75, KDM6A, GNRH1, EML1, ZSCAN26, TUFT1, MC2R, PHAF1, MINAR1, VN1R1, TAAR2, DUSP8, VPS50, LY6G6C, CACNA1C, ZNF214, ANKRD12, PYHIN1, TP53BP2, TMEM144, IFT22, CDSN,
ART4, ATG13, DGKE, RNF122, AICDA, SIGLEC6, GHRH, ARID5A, PCDHB1, ZNF112, FGD2, BTNL2, CA6, TIGD6, GPR32, HNF4G, ACKR5, TAC3, LGI2, XCR1, INHBC, TSNAXIP1, RORB, TXNL4B, EMC10,
DRD1, KATNIP, GPR15, OPRK1, ZNF682, ATPAF2, HSPA6, LCOR, ZFR2, MMAB, ARMCX4, IMPG1, GFM1, PDE12, IP6K1, ANKRD44, IKZF3, OR1A1, LARP6, OR2J2, JHY, THRB, CSRNP2, MROH9, EFR3B,
IL9, TAS2R7, NTNG2, ZNF506, CREB5, TMEM8B, H2BC3, PTPRS, DNAJC28, GCM1, SPI1, CAMTA2, HTR1A, SLC2A4, F2RL2, MTMR10, PTPRT, EIF5A2, FUT1, MAGEB3, TDRKH, PCDH11X, OR2B2, CCNJL, PCDHA6,
PLA2G15, MAPKAPK5, ARID3A, SLC19A3, TAAR5, PTPN21, USP47, ZNF780B, MLNR, GNRHR, NALF1, PLA2G2F, LITAF, LPAR4, H2BC14, NXPE4, PPME1, ACRV1, LDHAL6B, IFNA5, GPR75, TNFSF18, PKDREJ, ADGB, RIC3,
GID4, NHLH1, CRYBB1, PRAMEF13, ZC3H12A, ZNF821, RAP1B, PPP4R4, ETV3, ADAM21, ZNF426, RHOQ, RAP1GAP, DNAH2, USP27X, PSG3, RPS6KA6, KRT12, STON1-GTF2A1L, KATNB1, STIMATE, DDA1, FSCN2, CLN8, GJB4,
IL11, TFDP2, MAPRE2, GPR12, SEC14L5, AJAP1, SPAM1, BNIP3L, LRRC41, KRTAP1-3, LINC02854, TTC21B, STEEP1, MCF2L2, KCTD13, GPLD1, AGPAT4, PSMD4, ZBTB3, OR1E1, IST1, DCUN1D2, CYP4F11, ADRA2B, SP4,
ANO2, TRIP11, XIAP, DGKB, SLC38A7, SMR3B, EFHC2, YIPF4, PDE6H, TBC1D15, EPN3, LEP, PDE6C, IL23A, INSR, ZBTB44, ALOX12B, PHF21A, EXOC6B, G6PC2, NR6A1, ZNF157, HCCS, PRND, RAB4B,
SYNPO2, KCND1, HRH4, SCPEP1, CCDC87, CBLN1, TRPV5, ELMO2, CARD9, ZKSCAN3, CPLX3, RDH16, ZNF234, EFS, WDR44, FSHR, PRDM14, OR2W1, BTG4, ABCC1, FASLG, GCM2, OR11A1, B3GALT4, MS4A5,
NR5A1, ZNF141, FBXW10B, ZNF362, OSBP, PGLYRP4, MORC1, LUZP4, FGF22, PRSS50, TAS2R3, TRAPPC14, TAS2R9, KRTAP9-9, OSER1, GRM6, APOL5, SPSB1, GON4L, ZNF286A, ZNF674, EFCAB6, SLC25A30, KIR2DS4, TBR1,
RNFT1, KDM4D, ZNF780A, USB1, MAGEB4, ZNF701, UNC13A, CD22, TBC1D10C, IFNA8, ATOSB, PEX5L, SLC6A9, NRDE2, PRDM9, GDPD3, TEX28, FLNC, SLC25A14, TAS2R8, GRIP2, RPA4, CYP19A1, CFAP68, KLF8,
ABHD8, ATP8B3, TSPAN15, KISS1, MC3R, LGALS13, ZNF549, ZNF500, EMILIN2, GAGE1, RASAL1, IL1RAPL2, WDR26, IL36G, PCYT1B, PODNL1, FOLH1, SIRT4, GCNT4, SEMA7A, LOC124903372, OSGIN2, ALKBH1, PLGLB2, CNGB1,
MOSPD1, MFAP3L, TRPC3, CDH9, PI4K2A, CLEC4M, GPRC5D, COLEC10, PDE1B, CA5B, RBMXL2, CRYBA1, SCN9A, TSBP1, ARL4C, SYNRG, PRKRIP1, MYH15, SHOX, MON1B, CCDC71, ICAM5, FAM13B, ASMTL, ARPIN-AP3S2,
ZNF442, ZC2HC1C, ZNF81, GABRQ, LRCH1, CHRNB3, COLQ, FAM13C, DCC, OR7A10, PSG7, CCR3, HCK, DAB2, CFAP46, FKBP6, LMF1, EFNB3, CPEB3, PMFBP1, HTR2C, MMP27, SCN4A, SLC4A5, ADAMTS9,
CACNA1B, CA5A, AKR1C4, PCDHGA1, PIP5K1C, MMP23B, EPB41L5, TRAPPC6A, KLHL26, CCNK, CTNS, GH2, ZCCHC2, PLEKHO1, TTPA, GPR25, OTOR, VNN2, GLRA3, ZNF668, AGBL3, CATSPERB, TRPA1, QPCTL, CNPY4,
SPO11, TRAFD1, CCDC144A, TRIM49B, DCAF4, CCL15, KCNJ5, OR2F2, ZNF3, ZNF154, ZNF80, FGF21, FGF3, LRRC8B, TGFB3, RNF13, STAT2, KIR2DL4, OR2B6, P2RX3, CYP39A1, MRPS18C, ZFP91, GDI1, PPP1R16B,
SPACA1, RCVRN, OCLN, MMP25, NOPCHAP1, COL19A1, KIF3B, C2CD2L, UVRAG, HSPA8, ZIC4, PSG11, ARHGEF26, OTUB2, THPO, ANKRD37, TRO, PTPRD, PEX16, CRYBA2, ZNF224, SLC35F5, PSORS1C1, SEL1L, ADAM29,
PKD2L2, B3GALT1, LOC102725023, GOLT1B, DBF4B, KCNA2, PON1, CYP2C19, CDK3, AP3S2, ZNF440, CEP41, OR10J1, DLGAP4, ABCF1, H2BC21, SPATA17, TFE3, ATP6V1E1, SARM1, SCRN3, GRIK4, H2BC17, CDC14A, BRAF,
HTR3B, OR2S2, S1PR2, PBXIP1, H2BC15, ZRSR2, FOXI1, RASL11B, TRPC5, GPR63, CD55, SPON2, CMKLR2, CDY1, ANKS1B, CNKSR3, SPICE1, ZNG1A, DAO, CFHR5, AKAP5, KCMF1, PF4V1, HTN3, VHL,
NTN3, BPY2B, ABCD2, ZBTB33, RB1CC1, FGF4, GARRE1, HID1, SMPD1, MAGEC3, SCN10A, RFPL3, IDUA, DOT1L, EDA, RAVER2, NOX3, SLC7A2, PURG, CIBAR1, GUCY2F, TACR2, SERPINB8, MAPK8, PRELID3A,
TAS2R13, LOC100996750, CACNA1F, PFKFB1, HECW1, CDKL5, ELL, HCN4, ZNF391, GAGE8, ENPP1, RUNX1, OR1D4, FAM135A, TLR7, ATG10, CDH8, AGO4, CCDC121, APPBP2, ZNF221, VWA5A, GNAT1, DLX4, ETV6,
DRD5, PCDHB8, HAO1, RABL3, OR1A2, COL5A1, TMEM143, FGF23, CCDC28A, GPC1, ABCA1, DRD3, ZKSCAN8, LRP1B, NR1I3, CHRNB4, TEAD3, OR2H1, SPATA7, SMURF1, RGS9BP, DNAJC6, H3-4, ATXN3L, SPDEF,
COQ8B, PLA2G4C, CLCN7, CYTH2, DCAF13, CCDC181, PROP1, PBOV1, COPZ2, LRRC49, CPLANE2, CAPN9, GNGT1, CFAP43, EGF, TGM5, TTLL10, OR7C2, SLC25A31, MTRF1L, CACNA1G, FABP2, IRS4, IFNA16, MID2,
LNX1, SENP5, PCDHGA11, CRYBG3, AMELX, CHST1, SPATA1, RFPL1, TIMM22, ZIC3, FRMPD1, LYPD3, CST5, TERT, SERTAD3, OPRM1, WASHC5, ZXDA, VNN1, ANGPTL2, MOCS1, TCEANC2, KLHL1, PAX4, SNX13,
IFNA7, GRIK3, MARK2, CYSLTR1, NPC1L1, FSTL4, ADAMTS20, CT55, ZNF550, DYNC1LI2, RABEP2, CCL1, TLL2, BPGM, CNKSR2, HTN1, LOC107985101, CRISP2, ZBTB7A, KRTAP5-3, DMPK, BTN2A2, FEZF2, H2AP, KIF25,
NEUROG1, TTC22, CNOT4, TMPRSS5, TBX6, SYN3, SLCO3A1, UGT2B10, GABRA5, PACS1, B3GALT5, GP6, KLHL36, ZNF492, BEX4, NCR2, FOXD3, ABHD5, GLP2R, WNT6, LMAN1L, HAPLN2, DENND2A, PPARD, KCNB1,
AKAP9, ALX3, KNL1, INO80B, AP5Z1, TCP10L, TEC, MAU2, TAF2, ST8SIA2, AIRIM, TRIM23, CAPN11, TLL1, GPATCH3, TFIP11, PKP1, TMEM184C, RNF17, ONECUT1, PAFAH2, MED9, PLEKHM1, SYNDIG1, PCDHGA9,
KRT23, SRCAP, SLC35B1, RHCE, SLC1A7, PAOX, SLC2A10, PRKN, ZNF225, EGFL6, KCNJ14, HDAC5, GPR135, PAX7, CRELD2, LCE2B, PCDHGB5, RAB6B, TUBAL3, PDK2, ACTR8, APOF, RAD21L1, SH2D3C, TRHR,
NRL, GCC2, CD5, SMIM40, RPE65, PAPOLB, DDX25, ZFP69B, KIR3DL3, BACH2, RNF103, GRM3, ZKSCAN4, OPN1MW3, IFNW1, FOXO4, CLBA1, KCNJ13, MIMS2, WIPI2, CRYGB, GRIN2C, OVOL3, OSBPL2, ZNF304,
MGAM2, PPFIA2, TEX12, NEU2, MAGEL2, TRIM36, SART1, GHSR, CBFA2T2, HRK, PCSK5, MOG, GABRA4, UBXN7, FARP2, ZNF585B, ZXDB, PPP4R3B, GSDMB, PSMC1, INSRR, DNAH3, HERC3, MTMR7, SEMA3D,
KIAA0408, FAM174B, CCDC7, LPO, CFAP69, ATF5, SIM1, P2RY4, NDUFAF5, H2BC11, CYLC2, RASA4B, DKKL1, TREX2, BTRC, RIPPLY3, DAGLA, KIF24, CADM1, KCNJ10, SCN11A, GLP1R, IL17F, SLC5A4, SLC36A1

Decreased expression (1000):
DDIT4, PCNA, CCNA2, DCK, PSMG1, PAFAH1B3, CDC25B, PYGL, CDC20, KIF14, GALE, POLE2, S100A4, PLK1, TIMM9, OXCT1, KIF20A, UBE2C, FABP5, CCNB2, CD320, MYC, IARS2, STMN1, UQCR10,
TSEN2, MRPL12, ACOD1, DLGAP5, CDK4, LBR, MAD2L1, NLRP4, TOP2A, EZH2, DDB2, MRPS2, TACC3, TRIP13, CDCA3, SUV39H1, MCM3, MELK, RUVBL1, PSMB8, AURKA, C2CD5, CDK1, C1QBP, CENPA,
FAM216A, PSME1, ELOVL6, OXA1L, HNRNPF, ABCE1, BIRC5, TMEM109, ASCC3, IMPDH2, PMS1, CHMP4B, RPA3, MRPL3, NCAPG2, SIGMAR1, PUS1, RPIA, HSD17B11, ASPM, PBK, ASF1B, SH3D19, GFUS, MRPL17,
MSMO1, ANAPC1, SNRPE, PRC1, TTK, TARBP1, MTHFD1, SLC37A4, GTPBP8, GLOD4, PSRC1, ENTR1, DNTTIP2, NUSAP1, HMMR, SDHB, SPPL2A, MRPS16, ANKRD10, MYBL2, EXOSC8, CDCA4, MGST2, HMGB2, RFC2,
HAUS4, CDKN3, NHP2, STUB1, PUF60, NEIL3, PRPF4, MAT2A, PARP2, HADH, SMYD2, GCSH, TGFBR2, CEP55, DEPDC1, RMI1, HJURP, LSM4, DCTD, G3BP1, NOLC1, WDR12, NEK2, DBF4, SSBP1,
COG2, USP1, ADH5, BTN3A2, NCAPH, PGM1, PPRC1, NME4, BACE2, MRPS33, FANCI, FBXO5, XPO1, TIPIN, BCS1L, OIP5, POLA2, ZDHHC6, NOP16, TPX2, OXLD1, SNRPA, SPDL1, KIF11, PAXIP1,
GINS1, GTF2H5, TMX1, GEMIN4, FOXM1, NUP85, CBX3, LSM2, PDSS1, CENPU, KIF4A, PIMREG, MCM6, NNT, B4GAT1, PYCR1, NELFB, ITGB3BP, IFITM3, MRPL16, GINS2, MRPS7, COQ2, KIF23, RACGAP1,
GPSM2, TSPAN6, VRK1, AXIN1, TP53, SNX5, ERAP2, MRPL23, PPP1R14B, CHEK2, SRSF2, HDAC2, DONSON, DTYMK, DUS1L, ANP32B, DTL, ACY1, LRIG1, NUP37, CRTAP, CSE1L, SNRNP25, FASTKD3, STOML2,
SRSF7, PA2G4, CDCA8, PRMT1, SLC2A4RG, COMMD8, DHFR, TRMT5, IARS1, TCERG1, AKR7A2, RNPS1, SYPL1, ADSL, PUM2, HMGB1, THOC7, SPC25, CSK, FXN, AMDHD2, DNAJC15, CLN6, NME1, SRSF3,
RNPEP, GYS1, ZWILCH, CABIN1, SCRIB, ADI1, ATRAID, IFITM2, MAK16, TIMM8B, ST6GALNAC2, KIF15, TRIM28, ZNF274, TOMM6, TSPAN4, NIT2, FKBP3, SNRPG, HMGN1, LAGE3, LSM6, ALDH18A1, OXSM, NPM3,
NOP56, SPAG5, FKBP5, GRPEL1, MKI67, PPA2, NFKBIA, SUCLG2, RUVBL2, RPL36AL, PFAS, PUS7, ENDOG, TCTA, TIMM13, AGPAT5, CCNB1IP1, CD58, AIMP2, SNUPN, NXT1, BLCAP, MTIF2, HYAL2, GET1,
SNRPD2, CENPM, ALG6, SESN1, DARS2, COTL1, POLR2F, NPR2, INSIG1, NDC1, PMPCA, ADRB2, LMNB1, RFC3, TMPO, ERLIN1, ETFB, HPRT1, SUPT16H, SLC39A4, SRMS, ITPA, CKLF-CMTM1, JPT1, SMARCD2,
THYN1, UBE3C, NOL8, LDHD, TFDP1, NDUFB6, CD81, HSDL2, INTS13, PLAC8, DNAJC9, RAN, CCNF, SLC35F2, SNRPB, UCHL5, WDR77, RBM14-RBM4, NARS2, MPHOSPH9, ECHDC1, GATD3, IGFBP7, POP5, TKT,
PARP1, HNRNPDL, MRPL42, LYPLA1, PTTG1, DSN1, XPC, RSAD1, SNRPD3, TROAP, APPL1, NDUFA7, PPIC, CDC7, MRPL58, LSM3, PRMT5, TRMT11, MTG1, SLIRP, MRPL15, ACYP1, MCM5, MMS19, CUTC,
APEX1, TASOR, ARPC1B, DUT, IFRD2, SAC3D1, PIGP, DNPH1, DERA, GRSF1, DKC1, EIF3B, IPO4, MRPS18B, ERCC6L, NUP205, PFN1, MCM7, ARL6IP4, RSU1, COASY, METRN, PTPN12, BST2, HNRNPA2B1,
TSPAN14, GTF3A, TCEAL4, EVL, DNAAF2, GTF2A2, FXYD5, HMGB3, TLCD3A, PDCD5, GADD45GIP1, PAGR1, POLR3K, CCT6A, WDR82, FASTKD1, PRKDC, TFB1M, UXT, PLCB3, INPP1, RXYLT1, DLAT, PDHB, DCPS,
UBP1, PCLAF, DECR2, FIS1, GNL3, CIRBP, ZNF783, NAT10, PRPF8, LSM5, NEDD8, NCAPG, SOAT2, SNRPF, POLE, U2SURP, ELAVL1, ANP32E, IMPDH1, NIPSNAP1, MLST8, MAP3K6, HNRNPR, TMEM243, FUS,
GGCT, POLD1, SERBP1, KANK1, SLC25A2, PAICS, THEM6, CYCS, GALNT11, DARS1, UBE2S, LIPT1, NUP93, NUP133, WDR43, PGAM4, EBNA1BP2, HDAC1, ADISSP, FASN, NTHL1, ATP5IF1, FLOT2, RLIG1, EXOSC5,
ITGAE, INTS3, GPD1L, PTMA, TM7SF3, NUDT1, CNPY2, UNG, COQ3, RAD51C, CKAP2, TMEM168, PSIP1, SF3B3, RYK, UBE2G2, SLC27A5, FEN1, SYNE2, KIF18B, FAM111A, APEH, TOP2B, GTSE1, ZMYND11,
ORMDL2, NIPSNAP2, CKS2, SH3YL1, PDCD2, PITRM1, QDPR, MAP3K4, SDHAF3, CASC3, DAZAP1, CDC6, PIP4K2B, DEK, APRT, NCAPD3, TDP1, PTCD3, SEC23A, DCPH1, MCM10, ARPC1A, MZT2A, TUBG1, PXMP2,
NLRP2B, TP53RK, MYO5C, RMND1, STOM, PALB2, DNMT1, RIOX2, TSPAN13, LGALS3BP, DDX46, LSM8, TFB2M, NSMCE4A, SORBS3, TMEM230, SSNA1, PRPF38B, GEMIN2, TCFL5, CENPS-CORT, NDUFA3, CNIH1, LSM7, SELL,
LETMD1, PRPF19, SYNCRIP, PAM16, NOC3L, SEMA4D, PLP2, ZNF83, EPRS1, ECHS1, YTHDF2, RRM1, ESD, SUMF2, DDTL, CDT1, THAP11, TCOF1, AURKB, STX10, NDC80, ZWINT, BUB3, STK25, RPL36,
CCT7, BHLHE40, IPO7, BOP1, POLE3, NUCKS1, MRPS35, IRAK1, TMED3, EDF1, ARF5, POLR2H, NDUFB2, NDUFAF3, AAAS, QARS1, PPM1F, MCTS1, OSGEPL1, DAG1, PEBP1, GGH, HEATR3, RCC1, PARP4,
TIA1, AK4, POLR1A, KDM1A, AASDHPPT, ARL6IP1, RBMX, ANKRD17, SKIC8, MRFAP1L1, SPTLC1, TMEM106B, EHBP1, NPC2, DDX50, HLTF, CHEK1, RPL39L, LYSET, TRA2B, MRPL33, MIS18A, POMK, TMEM185B, NAA15,
LAMTOR2, THAP7, ELP5, FSTL3, ANAPC5, ATP5PO, CAB39, MCMBP, RFC4, FAAP100, SMC4, FN3KRP, MZT2B, BCLAF1, PCBD1, TRIOBP, KIF20B, CENPN, ATP5ME, EIF4EBP1, POLR2I, MCM4, NDUFAF4, PAQR4, GTF2E2,
CDK2, TMEM106C, DPM3, YEATS4, PES1, ICAM3, NUDT6, ASAH1, DDX1, LOC128966597, ACTA2, SNX17, LAMC1, UBA2, RALGDS, MTO1, SDR39U1, ANP32A, HNRNPD, BRD3, TAF15, AKAP11, KIF18A, RECQL4, IDI1,
SMARCA4, SLC30A9, PCF11, TM2D3, NETO2, CENPX, NMI, UQCRC1, ANXA3, HACD1, C1GALT1C1, PPP2R3C, NUP54, POLR2L, MTX2, GART, SIVA1, ASAP1, CNDP2, LOC107986346, CUEDC2, DDX39A, ATP5F1D, ARHGAP15, VKORC1,
ACSL5, HNRNPK, HDHD5, SLC25A10, HOXA10, NOL11, NIP7, PDLIM2, CCDC51, PDK4, TK1, FASTKD5, UCKL1, TMEM126B, PHF2, UROS, PTBP1, ATP5MC1, MKKS, TRIAP1, PSMG2, RAD23B, BOLA1, RPL26L1, BZW2,
IL18, PPP1R8, CCT5, VANGL1, SPG21, COX5A, SEPTIN9, RPP25, SLC35A5, SRSF6, FLNB, UBE2E1, ERH, NPY, SLC25A11, POT1, SLPI, SET, NCOA4, PRDX4, BORA, TIMM23, SLBP, LOC128966570, URB2,
NAE1, PAK1IP1, NFIL3, SMARCB1, SEC11A, GMPR2, SDHD, MRPS17, HNRNPM, TMOD3, ERP29, PRMT3, NT5C, TMEM187, ABHD14A, ATP5MF, PIK3R1, NT5DC2, TUBB6, BARD1, SHCBP1, HMGN4, HOXA5, RTRAF, PTPN3,
SLK, IFIT5, SF3A1, GSTK1, UBR7, ICMT, PTGES, XRCC5, CEP83, NMD3, CTDNEP1, POLA1, CCNG1, CYTL1, ZNF146, JPT2, KANSL2, SACM1L, NUDT15, AIMP1, PHB2, CETN3, VDAC3, TRAP1, ARL6IP5,
SSRP1, P3H4, PRPS2, CSGALNACT1, CASP8AP2, CTPS1, NELFCD, TAF1D, TMEM14A, GPX3, CAPRIN1, ACAA1, TTC27, SLTM, RAI1, KRCC1, SLC41A3, EPHB2, ANXA7, NFYB, ARHGDIB, RFC5, RBBP8, TENT5A, FPGS,
TTC19, HNRNPA3, ERAL1, ATAD2, IMMT, FIRRM, REXO4, RRP1B, SIGIRR, ZNF22, EIF4E, ACADM, TRIM44, SKAP2, SLC25A40, ADNP, YWHAH, SLC26A2, TOMM20, BUD23, SEPTIN7, WDR6, PDCD6IP, MTCH2, PSMA4,
TRIM22, HACD2, THG1L, CCT4, AGMAT, TMEM267, SEH1L, MED28, ACP6, ZNF32, CKAP5, CHAF1B, RPS27L, FASTK, STN1, EXOSC4, UBAP2, MOCS2, SKA1, PLP1, RRN3, SPRY2, CBR1, MAP3K5, FTSJ1,
SRPRB, TBC1D9B, UBA3, NCAPD2, NLE1, KIAA0586, NSMAF, KPNA2, COA3, NDUFB1, SNX24, CAPN7, MRTO4, DCLRE1A, EXO1, SLC16A3, BRIX1, MCUB, SERPINB6, AFG3L2, CGREF1, PDCD11, EIF3D, SAE1, PPP2R1A,
RBX1, FBXL4, LBHD1, LCMT2, DBR1, JADE1, KANSL1, COX17, PCYT2, CRLF3, LRPPRC, HMGN2, DET1, SNU13, SERPINB1, HNRNPAB, NUP42, EREG, COQ8A, GEMIN6, MPST, CS, RBBP4, SOAT1, EIF4A3,
ARFGAP2, EIF3E, RABEPK, F8A2, REEP4, SUN2, CKS1B, GFRA1, RMDN1, PFKP, G6PC3, BCL7B, TRAPPC12, GCDH, PIGF, APOLD1, SACS, ENOPH1, DCXR, TNS2, PLEKHJ1, NECAB3, MTPAP, ZNF692, PPARG,
PNN, RAPGEFL1, MBNL1, RBM23, TECR, CYREN, ARPC5, AUH, TRAPPC4, SUB1, ADGRE5, LOX, AIFM1, ENTPD6, SLC25A32, RESF1, CRYZ, ORC3, COL4A2, BRCA1, CDK2AP1, PDS5A, ITGA6, HMGCS1, CEP43,
SRPX, ZZZ3, MAPK13, SPCS1, PTPRA, PLEKHA1, COPZ1, TOMM22, FHL5, SMAGP, NABP2, CTSH, IPO5, ARL10, PLSCR1, DHX15, COA4, SINHCAF, HEBP1, SLC43A1, PITX1, TMEM147, LY75-CD302, MAT2B, CARS2,
ABHD10, FAM174C, MRPS31, DEAF1, FERMT1, RRS1, S100A2, SORL1, CLIC4, PON2, RPP40, PRELID3B, DENR, RNASEH2A, HERC6, TRMT61B, CLK4, IGLL1, GLB1, ZNHIT3, ALDH3A1, ORC6, ABCD3, NOP14, MST1R
